LJP008 PC3 24H-NPK76-II-72-1-10
Homo sapiens, Enrichr library LINCS L1000 Chem Pert

Set type: genes differentially expressed after treatment with a drug or compound
Resource: https://clue.io/

Up-regulated or higher (47):
- PEG3 (paternally expressed 3)
- CXCL2 (C-X-C motif chemokine ligand 2)
- DLC1 (DLC1 Rho GTPase activating protein)
- FASTKD5 (FASTK mitochondrial RNA regulator 5)
- TENT5A (terminal nucleotidyltransferase 5A)
- IGFBP1 (insulin like growth factor binding protein 1)
- NTS (neurotensin)
- CXCR4 (C-X-C motif chemokine receptor 4)
- SNAPC1 (small nuclear RNA activating complex polypeptide 1)
- AGTPBP1 (ATP/GTP binding carboxypeptidase 1)
- RHOB (ras homolog family member B)
- H1-2 (H1.2 linker histone, cluster member)
- RHOV (ras homolog family member V)
- DUSP22 (dual specificity phosphatase 22)
- H2AC8 (H2A clustered histone 8)
- NEBL (nebulette)
- SERPINE1 (serpin family E member 1)
- TPD52L1 (TPD52 like 1)
- H2BC7 (H2B clustered histone 7)
- LRP4 (LDL receptor related protein 4)
- H2AC6 (H2A clustered histone 6)
- AREG (amphiregulin)
- DLK1 (delta like non-canonical Notch ligand 1)
- NPTX2 (neuronal pentraxin 2)
- CXCL3 (C-X-C motif chemokine ligand 3)
- H2BC12L (H2B clustered histone 12 like)
- AFP (alpha fetoprotein)
- FLNA (filamin A)
- AHSG (alpha 2-HS glycoprotein)
- TFF3 (trefoil factor 3)
- TFF1 (trefoil factor 1)
- H2BC5 (H2B clustered histone 5)
- H2BC8 (H2B clustered histone 8)
- H2BC12 (H2B clustered histone 12)
- FOXJ3 (forkhead box J3)
- TFPI (tissue factor pathway inhibitor)
- H2BC9 (H2B clustered histone 9)
- AGT (angiotensinogen)
- PROM1 (prominin 1)
- RBM15B (RNA binding motif protein 15B)
- PLK2 (polo like kinase 2)
- CYP51A1 (cytochrome P450 family 51 subfamily A member 1)
- POLG2 (DNA polymerase gamma 2, accessory subunit)
- SLC24A3 (solute carrier family 24 member 3)
- SPINK2 (serine peptidase inhibitor Kazal type 2)
- IGL (immunoglobulin lambda locus)
- CRABP1 (cellular retinoic acid binding protein 1)

Down-regulated or lower (68):
IGF2BP3, EFS, C1R, HPGD, PPP1R3C, MYOF, PLBD1, MX2, TMEM176B, RAB20, SPAG4, FRZB, MX1, EMP1, MARCKS, PARP2, ENO2, SEMA3C, COPS7A, DCN, HLA-DQB1, TWF2, COL3A1, BHLHE41, KCNMA1,
AMIGO2, MXRA5, RNASE4, TMEM45A, UBL5, HOXB7, ALOX5, FBLN1, EMG1, COL1A1, NIBAN1, MME, GJA1, MAL, PLAU, UCP2, FRY, DPYSL3, FAM162A, TM9SF3, LSM5, COL6A1, SLC2A10, SPARC, AKR1B10,
THY1, MLF2, BLNK, AQP1, ENO1, HLA-DQA1, TPD52, PERP, EGFL6, HOXB2, LST1, ADH1B, SCNN1A, TCFL5, SPON1, ANK3, S100A2, FIS1
